Gene set: CPC001 VCAP 6H-amt hydrochloride-10.0
Species: Homo sapiens
Database: Enrichr library LINCS L1000 Chem Pert
Set type: genes differentially expressed after treatment with a drug or compound
Resource: https://clue.io/

Up-regulated or higher (9):
- DLGAP1 (DLG associated protein 1)
- ATP9A (ATPase phospholipid transporting 9A)
- CASP10 (caspase 10)
- GABRP (gamma-aminobutyric acid type A receptor subunit pi)
- CIB2 (calcium and integrin binding family member 2)
- CPNE6 (copine 6)
- ELK4 (ETS transcription factor ELK4)
- DSP (desmoplakin)
- AKR1C1 (aldo-keto reductase family 1 member C1)

Down-regulated or lower (12):
- ABHD6 (abhydrolase domain containing 6, acylglycerol lipase)
- COL4A3 (collagen type IV alpha 3 chain)
- DHFR (dihydrofolate reductase)
- GABPB1 (GA binding protein transcription factor subunit beta 1)
- ITSN1 (intersectin 1)
- L1CAM (L1 cell adhesion molecule)
- NTRK2 (neurotrophic receptor tyrosine kinase 2)
- RB1 (RB transcriptional corepressor 1)
- RELB (RELB proto-oncogene, NF-kB subunit)
- SMYD3 (SET and MYND domain containing 3)
- TBC1D1 (TBC1 domain family member 1)
- WASHC3 (WASH complex subunit 3)
